Organism: Homo sapiens
Source: CM4AI KOLF21J CRISPRi Gene Perturbation Atlas, Harmonizome

Up-regulated genes (216):
ABCA6, ABHD4, ACP5, ACP7, ADAM17, ADAMTS18, ADGRF1, ANGPTL7, AQP8, ARSF, ASGR2, ASPNAT, ATP13A5, AVPR1A, B4GALNT1, B4GALT2, BTLA, C16orf89, C7orf57, CA5A, CALCA, CAMK2A, CASP14, CATSPERT, CBY1,
CCDC88C, CCNP, CD96, CDHR3, CFAP97D2, CHRDL2, CIMIP2A, CLEC6A, CLRN2, CNTN6, COX7A1, COX7B, CPNE2, CSTA, DDN, DES, DGAT2L6, DGKB, DKK1, DLX4, DOCK3, DOCK4, DRD2, EBF3, ELOVL3,
ERI3, ERICH4, ERICH6B, ESPNL, FABP12, FAM110C, FAM228A, FAM237B, FAM9A, FAM9B, FGF2, FOXE3, FOXL1, FRK, GABRA2, GOLGA6B, GOLGA8M, GPR179, GPR21, GPR61, H2AC4, H4C13, HIC1, HKDC1, HNF1B,
HSPB2, IGFN1, IL5RA, IRF4, ISLR, ITGB1BP2, ITGB3, KCNC4, KCNE2, KCNK3, KCNK9, KCNN3, KCNQ2, KHDC1L, KLB, KNG1, KRT17, LAPTM5, LIPK, LMOD2, LPAR5, LRRC56, LUZP4, LVRN, LYZ,
MAFK, MAP3K11, MAP3K19, MAP4K4, MAPK8, MBOAT4, MOV10L1, MS4A15, MS4A4A, MSANTD4, MT1A, MUC20, MUSK, MYF6, MYH13, MYL10, MYL4, NCKAP1L, NCR3, NELL2, NGB, NINJ1, NOX3, NR0B1, NR5A1,
NUTM2A, NWD2, NXPE4, NYAP2, OSGIN1, OVGP1, PABPC1L2B, PAH, PAN2, PAX3, PAX9, PCDHGA2, PDE1B, PEAK3, PF4V1, PGPEP1L, PKD2L1, PMM2, PMP22, PNMA8C, PNOC, POU2AF1, PTCRA, PTHLH, PTPN22,
RASL10A, RASSF10, REELD1, RUFY4, SCART1, SCMH1, SELE, SERPINC1, SGCA, SIGLEC1, SIGLEC11, SLC25A41, SLC26A9, SLC39A5, SLC5A7, SLC9A3, SLX1A, SPATA3, SPATA46, SPDYC, SPEGNB, SPOCK2, SST, SSX1, ST6GALNAC1,
STOML3, SYT15, TCF7, TEDDM1, TEX53, TG, TGFBR3, TGM7, THEM4, THEM5, THSD8, TIGD3, TM4SF19, TM4SF5, TMEM121, TMEM31, TMOD4, TMPRSS12, TPSD1, TPTE, TRIM55, TRIM74, TXNDC8, UBD, UBTD1,
UCN2, UQCRC2, USP54, WNT5A, WT1, WWOX, XPO4, YPEL4, ZC3H11D, ZC3H12D, ZG16B, ZMYM1, ZNF28, ZNF534, ZNF648, ZNF662

Silenced gene: ZNF543
